Gene list: GART
Organism: Homo sapiens
Source: Harmonizome dataset CM4AI KOLF21J CRISPRi Gene Perturbation Atlas
Set type: gene perturbation
Association: gene-gene perturbation associations by differential expression of gene A following perturbation of gene B
Measurement: gene expression by RNA-seq
phosphoribosylglycinamide formyltransferase, phosphoribosylglycinamide synthetase, phosphoribosylaminoimidazole synthetase. The protein encoded by this gene is a trifunctional polypeptide. It has phosphoribosylglycinamide formyltransferase, phosphoribosylglycinamide synthetase, phosphoribosylaminoimidazole synthetase activity which is required for de novo purine biosynthesis. This enzyme is highly conserved in vertebrates. Alternative splicing of this gene results in two transcript variants encoding different isoforms. [provided by RefSeq, Jul 2008] (NCBI Entrez Gene Database, 2618)

Increased expression (241):
CFAP100, APOBEC3G, TPH1, PLIN4, SP140, WNK4, CLC, MEOX2, SRGN, CSMD3, FAM186A, MANSC4, AQP3, LHCGR, LMX1B, STRC, ADAM21, HRH4, TENT5C, BHMT, SLC39A13, CAMK1G, TMC8, DKK1, SEMA3C,
TYRP1, CHADL, ZC3H11A, RRAD, BTLA, RAX, MS4A4E, MAGEA8, SPAM1, SERPINA10, ALOX15, SLC26A4, ADGB, OPRL1, LONRF3, MISP, CRYGA, B3GNT8, IL2RB, ATOH1, RASSF6, BMP3, ASGR2, ATP1A4, MAGED4,
RGPD1, TNS4, MFAP5, SHCBP1L, ALPK2, FBLN7, CA1, MPP4, THRSP, ADAMTSL3, PTGER2, C9orf152, GYS2, CFAP74, OR9H1, ZAR1, RAG1, ROPN1L, TYROBP, SOHLH1, HBG2, ADGRG7, DUSP8, TMIGD1, ARX,
HAO2, TMOD4, SPMIP9, CFAP206, CFAP141, MSANTD5, MYOCOS, TMEM275, H1-3, JCAD, PSPN, IFIT1B, PCP4L1, ARMCX5-GPRASP2, MSX2, SCN10A, VSX2, OASL, COX7A1, SPDYE6, KLHL35, HRH1, SLFN11, TLR7, GZMM,
LEF1, SLC22A1, MS4A3, WNT9B, ABHD15, IL1R1, IL1R2, SBSN, CCR3, PRR18, CD274, LOC105378220, APOH, SV2B, AQP1, APOL4, GRK7, C11orf96, CYP2C18, ADAM2, SPATA4, PADI6, PPP1R3G, PPP1R36, CBX7,
ADAM29, HUS1B, LRRC74B, CEBPA, LCNL1, APOD, FBXO39, TP53AIP1, IFIH1, ACOX2, PTGDR, CSF2RB, FADS6, ROM1, GH2, CHRM1, CNTF, CYP2C19, SUPT20HL1, LRTM3, MUC16, PCDHAC2, MEIS1, TPRX1, KRT36,
RNASE1, MB, CCDC83, FGF9, SLC10A5, COX7B2, FAM9B, CHRNA10, PRR22, ITIH2, RASA4, IDI2, GRM6, TMEM215, IL37, RP1, OXER1, PCDH12, MYOZ2, P2RX1, KIF1B, PLA1A, APOA1, AMIGO3, CHRNA1,
FXYD3, PRH2, ITIH6, SLC35B4, SHISA6, WAS, SCN4B, ANKLE2, RIN1, CST6, RSPO4, CEP95, DYNC2LI1, HEXIM2, NPIPB13, GNAI1, ABHD2, IPO9, PMAIP1, FAM86B1, DBR1, GALNT8, TCF7L2, GBF1, ZSWIM6,
CYP20A1, SLC46A1, EXT1, NUP188, RRM2B, MTAP, BRCC3, SET, SPAG16, KLHL11, SRBD1, MAN2A1, RBM47, IL6ST, ALCAM, CCDC28A, ATRNL1, POU6F1, CYP7B1, SELENOV, GPATCH3, PBX3, AP5M1, DPH6, NCOA2,
FAM171A1, GREB1, AGAP6, DYNC2H1, SLC36A4, SAMD14, AGER, SLF1, KLC1, MFSD12, FOXN3, ERVK3-1, TMCC2, VAC14, NIPSNAP1, CCDC9

Decreased expression (129):
GART, SMIM10L2B, CASKIN1, RBMS1, NOL11, PSMA1, NOXA1, TAS2R20, PLEKHH3, CCDC181, OSCAR, KRTCAP3, ALDH1A3, NLE1, ZNF517, PHF10, KCNQ2, PTPN1, ADAM11, DIABLO, NATD1, SFXN3, SLC22A2, ZNF497, NYAP1,
NDFIP1, H2AC21, RPUSD1, RPS12, UBXN1, CCDC38, SFTPD, ELAVL3, LOXHD1, TMEM229B, MCOLN3, CALCOCO1, TMEM200C, ZNF436, TMC2, PRB3, CES3, AKAP3, RASL10A, CD200R1L, ABCC6, NOXO1, OSBPL7, RPS21-DT, DRC3,
NPSR1, EML3, FNDC11, PANO1, SGCZ, GLIPR1L1, HAPLN2, CRHR1, SP100, ABCA12, LIMS2, GHRHR, TCF21, PCDHGA7, PRR19, PLEKHN1, BTNL8, SIGLEC10, C1orf87, GRM2, OR8D4, WDR93, FRMPD2, HPGD, DRC1,
IGSF22, MKNK2, SNAI3, ZNF133, TAF11, VPS37D, SPEF2, PPP1R42, PIR, H2BC21, RPL7A, SRSF5, RCAN1, GADD45GIP1, PLD3, MRPS6, CDC73, CCDC85A, EEIG2, RNF175, ABCB9, ETFB, HAGH, WASF2, TMEM59L,
CDC42SE2, HAPLN1, KIFAP3, PYY, EFHD2, BORCS7, ARL6IP1, ESPL1, UBA52, MPND, PRKCD, SUV39H1, MALSU1, RAP2A, ERF, CEP85, PTRHD1, TBPL1, DMWD, PITHD1, SLC6A9, RPSA, HEATR6, SOCS4, SAXO6,
PPIP5K2, BAZ2B, ENDOD1, SPOUT1
